# CPC019 MCF7 6H-BRD-K64366758-10.0

Organism: Homo sapiens
Source: Enrichr library LINCS L1000 Chem Pert
Set type: genes differentially expressed after treatment with a drug or compound
Resource: https://clue.io/

Up-regulated or higher (62):
- AGL (amylo-alpha-1,6-glucosidase and 4-alpha-glucanotransferase)
- FOXO3 (forkhead box O3)
- CLTB (clathrin light chain B)
- ADH5 (alcohol dehydrogenase 5 (class III), chi polypeptide)
- JADE2 (jade family PHD finger 2)
- ARID1A (AT-rich interaction domain 1A)
- TOX4 (TOX high mobility group box family member 4)
- PTPRC (protein tyrosine phosphatase receptor type C)
- INPP4A (inositol polyphosphate-4-phosphatase type I A)
- CPED1 (cadherin like and PC-esterase domain containing 1)
- ZNRF4 (zinc and ring finger 4)
- ASRGL1 (asparaginase and isoaspartyl peptidase 1)
- PGRMC1 (progesterone receptor membrane component 1)
- BTF3P11 (basic transcription factor 3 pseudogene 11)
- APEH (acylaminoacyl-peptide hydrolase)
- EDEM1 (ER degradation enhancing alpha-mannosidase like protein 1)
- APOL5 (apolipoprotein L5)
- GINS1 (GINS complex subunit 1)
- ELN (elastin)
- CCL25 (C-C motif chemokine ligand 25)
- CA14 (carbonic anhydrase 14)
- DICER1 (dicer 1, ribonuclease III)
- ZP2 (zona pellucida glycoprotein 2)
- GAL3ST1 (galactose-3-O-sulfotransferase 1)
- ATP11B (ATPase phospholipid transporting 11B (putative))
- TRIM13 (tripartite motif containing 13)
- ACP1 (acid phosphatase 1)
- ZNF84 (zinc finger protein 84)
- KAT7 (lysine acetyltransferase 7)
- BRAP (BRCA1 associated protein)
- KHDRBS3 (KH RNA binding domain containing, signal transduction associated 3)
- SNTB2 (syntrophin beta 2)
- POLR1HASP (POLR1H antisense, pseudogene)
- MAU2 (MAU2 sister chromatid cohesion factor)
- GAR1 (GAR1 ribonucleoprotein)
- ZRSR2 (zinc finger CCCH-type, RNA binding motif and serine/arginine rich 2)
- SLC27A3 (solute carrier family 27 member 3)
- ZNF839 (zinc finger protein 839)
- MELK (maternal embryonic leucine zipper kinase)
- CALM1 (calmodulin 1)
- RPA2 (replication protein A2)
- DNAJC9 (DnaJ heat shock protein family (Hsp40) member C9)
- ENSA (endosulfine alpha)
- BUB1 (BUB1 mitotic checkpoint serine/threonine kinase)
- DYNC2LI1 (dynein cytoplasmic 2 light intermediate chain 1)
- DRD2 (dopamine receptor D2)
- PCLAF (PCNA clamp associated factor)
- DNTTIP2 (deoxynucleotidyltransferase terminal interacting protein 2)
- CCDC144A (coiled-coil domain containing 144A)
- SEC61A2 (SEC61 translocon subunit alpha 2)
- ATG3 (autophagy related 3)
- AP2S1 (adaptor related protein complex 2 subunit sigma 1)
- RENBP (renin binding protein)
- PRY (PTPN13 like Y-linked)
- PLS1 (plastin 1)
- EPN2 (epsin 2)
- NUP210 (nucleoporin 210)
- PRKAG2 (protein kinase AMP-activated non-catalytic subunit gamma 2)
- PYGL (glycogen phosphorylase L)
- BCAT1 (branched chain amino acid transaminase 1)
- ANXA11 (annexin A11)
- CDC42 (cell division cycle 42)

Down-regulated or lower (47):
AASS, ACAD8, AKIRIN2-AS1, AKR1A1, ARHGAP25, ASB8, ASIC2, BMP7, CCND2, CCNH, CEND1, CEP85, CLEC1B, CR2, CTRL, DSP, DYNLL1, EDA2R, EIF4E2, ELK4, GOLGA1, IL12A, ITSN1, LHX1, LOC220594,
LOC400084, NMT1, NPEPL1, NPHP4, NQO2, NR3C2, ODR4, P4HA2, PPIL2, PPP1R14B, PUS7L, RAB11FIP2, REEP4, RPA1, RREB1, SGCB, SOX11, SPINK2, TIMM9, TUBB6, ZNF451, ZNF862
